# Clozapine-69 uM in DMSO-Rat-Primary rat hepatocytes-0.67d

Organism: Rattus norvegicus
Source: Enrichr library DrugMatrix
Set type: genes differentially expressed in rat or human cells and tissues after a compound
Resource: https://ntp.niehs.nih.gov/drugmatrix/

Up-regulated or higher (298):
Abcc4, Abi1, Acly, Acsl4, Acy1, Adh1c, Adipor2, Adora3, Akr1b15, Alb, Ammecr1l, Anapc11, Anpep, Anxa2, Anxa5, Ap1ar, Apoc1, Arfgap3, Asns, Atf3, Atp2b1, Atp5mc1, Atp6v0b, Atp6v1a, Atp6v1c1,
Atp6v1f, Atp6v1h, Banf1, Bax, Bckdhb, Brd2, Bri3, Brk1, Btf3, C17h6orf62-ps1, Casp4, Casp7, Cc2d1b, Ccdc47, Ccdc86, Ccng1, Cdc42, Cdkn1a, Cdv3l1, Chac1, Chst10, Cisd1, Cldnd1, Cnn3, Cnppd1,
Commd6, Cox17, Creg1, Csde1, Cth, Ctsl, Cyp2c6, Cyp51, Ddi2, Dennd5a, Desi2, Dgat2, Dnajb9, Dnajc3, Dnase2b, Dohh, Dot1l, Dusp5, Eef1b2, Eef1g, Ehd4, Eif2s2, Eif3a, Eif4e, Eif4ebp1,
Eif4g2, Erlin1, Fads3, Fam162a, Fam76a, Fen1, Fkbp11, Fkbp1a, Fosl1, Fyttd1, G0s2, Gabarap, Gadd45a, Gar1, Gars1, Gdf15, Glmp, Glod5, Glrx3, Gnai3, Gpat4, Gpbp1, Gpnmb, Grhpr, Grn,
Gtpbp2, Hadhb, Haus8, Hbp1, Hbs1l, Herpud1, Hexa, Hmox1, Hnrnpf, Hrg, Hsd3b7, Hspa5, Hspa8, Hspb8, Hspbap1, Iars1, Ifrd1, Il6st, Ipo4, Isg20l1, Itgb1, Jtb, Klf4, Klf6, Kmt5a,
Krcc1, Lamp1, Lamp2, Lamtor1, Lamtor3, Lars1, Lcn2, Ldha, Lgals3, Litaf, Lmbrd1, LOC100912041, Maf, Mag, Maml3, Manf, Map2k1, Map2k5, Mapk6, Mat2b, Med1, Mef2a, Mrps18b, Mrto4, Msl2,
Msmo1, Mtdh, Mthfd2, Mtor, Mvd, Myc, Nbn, Ndrg1, Nifk, Nlgn2, Nme6, Npc2, Npm1, Nsa2, Ntmt1, Nupr1, Nxt1, Optn, Osbp, Oser1, P2ry2, P4ha2, P4hb, Pabir1, Pacc1,
Paics, Papola, Pcbp1, Pdcd6, Pdrg1, Pecr, Pelo, Pgls, Phb2, Pip4p1, Pitrm1, Plk2, Plpp5, Pmm2, Pmvk, Popdc2, Ppp1r15a, Prph, Psat1, Psmc2, Psmd4, Psme3, Pts, Qki, Rab11fip5,
Rab5a, Rai14, Ran, Rcl1, RGD1563521, RGD1565157, Rhoa, Rmi1, Rnh1, Rpl10, Rpl12, Rpl23, Rpl29, Rpl32, Rpl35a, Rpl39, Rpl6, Rps15, Rps17, Rps19, Rps20, Rps3a, Rps5, Rps6, Rps7-ps20,
Rsad2, Sars1, Sc5d, Scmh1, Sdcbp, Sec22b, Secisbp2l, Sephs2, Serp1, Serpina3c, Serpina3m, Slc17a5, Slc20a1, Slc25a30, Slc25a33, Slc2a1, Slc3a2, Slc48a1, Slc7a5, Slc7a9, Slpi, Smim14, Snx2, Snx5, Sod2,
Spcs3, Spop, Spsb1, Srm, Srxn1, Ssx2ip, Stbd1, Stk10, Stmn1, Stx4, Tap1, Tceal9, Tcp11l2, Tecpr1, Timm10, Timm13, Tmed7, Tmem11, Tmem254, Tmem256, Tollip, Tor1aip1, Tpp1, Tprg1l, Tsc22d2,
Tsn, Txndc12, Uap1l1, Ube2b, Ube2f, Ube2g1, Usf2, Uso1, Utp3, Vdac2, Wars1, Wbp2, Wdr12, Yae1, Yars1, Ybx1, Ybx3, Yipf5, Zfand2b, Zfp219, Zfp36l2, Zranb2, Zwint

Down-regulated or lower (302):
A2m, Abcb11, Acaa2, Acadl, Acadvl, Acta2, Adi1, Adm, Adtrp, Auh, Agrn, Ak3, Akr1a1, Akr7a3, Aldh3a2, Alg5, Ankrd13c, Anp32a, Apcs, Apoa1, Apoa2, Apoe, Asgr1, Atp5f1a, Atp5f1c,
Atp5f1d, Atp5mc3, Atp5pb, Avpr1a, Bcap31, Bnip3l, Bola1, Bsg, Bzw1, C13h1orf115, C18h18orf32, C1s, C2, C4bpa, C4bpb, Calm2, Calm3, Cavin3, Cd302, Cd63, Cdh1, Cdh17, Cfi, Cidea, Cideb,
Cldn3, Clp1, Clu, Cnp, Coa5, Comt, Copb2, Cops9, Cox7a2l, Cp, Cpb2, Cr1l, Creld2, Csrp1, Cstb, Cxcl1, Cxcl11, Cxcl9, Cxxc5, Cyb5a, Cyp1a2, Cyp26b1, Cyp2c22, Cyp2e1, Decr1,
Depp1, Dhrs1, Dio3, Dnaja2, Dnpep, Dpp4, Dram2, Dstn, Dusp3, Dync1i2, Dynll1, Ebpl, Ei24, Eif2b4, Enpp3, Ephx1, Esd, Ethe1, F10, F5, Fabp7, Flna, Fth1, G3bp2, Gbe1,
Gc, Gclc, Gda, Glul, Gnb1, Grpel1, Gstm1, Gsta3, Gstp1, Gstt3, Gusb, Hadh, Hcfc1r1, Hmgn1, Hmgn3, Hnrnpa1, Hnrnpm, Hp, Hprt1, Hsbp1, HSD3B, Hspe1, Immt, Irf1, Itih3, Itm2c,
Itpa, Kgd4, Khk, Pnp, Lamtor2, Lcat, Ldhal1, LOC100125365, LOC100910973, LOC685548, Lsr, Ltap1, Lurap1l, Lyplal1, Mal2, Mdh2, Mfge8, Mgat1, Mif, Mpc1, Mrfap1, Mrpl16, Mrpl28, Mrps12, Mrps30,
Mrps33, Mrps7, Msrb1, Mtarc2, Mtmr11, Mxd4, Myadm, Myh9, Ndufa3, Ndufa5, Ndufaf8, Ndufb10, Ndufb11, Net1, Nfe2l2, Nherf1, Ninj1, Nipsnap3a, Nme3, Nqo1, Pah, Palm2akap2, Pawr, Pdlim1, Pdlim5,
Pfdn5, Pgam1, Pgap6, Pgk1, Pgrmc1, Pigr, Pkdcc, Pkp2, Plbd2, Plpp2, Pon1, Ppdpf, Ppfibp1, Ppp2cb, Prdx1, Prdx2, Prdx4, Psma1, Psma2, Psma4, Psma6, Psmb10, Psmb3, Psmd6, Psme1,
Psme2, Ptgr1, Pttg1ip, Rab11a, Rarres2, Rbbp7, Rbis, Rbm10, Rbp1, Reln, Retsat, RGD1564906, Rhoc, Rnase4, Rnf10, Rnf128, Rnls, Rps11, Rps8, Rpsa, Rraga, Rras, Rrp7a, S100a16, Sec11a,
Selenbp1, Selenof, Selenop, Serbp1, Serpina10, Serpina3n, Serping1, Sf3b2, Sh3bgr, Slain2, Slc16a3, Slc22a1, Slc22a18, Slc40a1, Slc4a4, Snrpb, Snrpel1, Snw1, Snx3, Sox4, Spp2, Sptbn1, Sqor, Srd5a1, Ssr2,
St3gal6, Stap2, Stmp1, Stradb, Sub1, Sumo3, Swi5, Tagln2, Tardbp, Tceal8, Tcp1, Tes, Tgm2, Tm4sf4, Tmem176a, Tmem205, Tmem223, Tomm22, Tpd52l2, Tpm4, Tpt1, Tram1, Trap1, Trappc1, Tsc22d1,
Tsen34, Tspan3, Ttc13, Ttn, Tubb4b, Txn1, Uba2, Ube2l6, Ubl3, Ugdh, Ugp2, UGT1A6, Ugt2b15, Uqcrc2, Uqcrh, Urah, Usp5, Vdac3, Vmp1, Vps9d1, Vtn, Wdr1, Wsb2, Yipf1, Zfand6,
Zfp36l1
